SCAMP2
Homo sapiens, Harmonizome dataset CM4AI KOLF21J CRISPRi Gene Perturbation Atlas

secretory carrier membrane protein 2. This gene product belongs to the SCAMP family of proteins which are secretory carrier membrane proteins. They function as carriers to the cell surface in post-golgi recycling pathways. Different family members are highly related products of distinct genes, and are usually expressed together. These findings suggest that the SCAMPs may function at the same site during vesicular transport rather than in separate pathways. [provided by RefSeq, Jul 2008] (NCBI Entrez Gene Database, 10066)

Set type: gene perturbation
Association: gene-gene perturbation associations by differential expression of gene A following perturbation of gene B
Measurement: gene expression by RNA-seq

Increased expression (247):
OR2A1, PON1, PCDHB7, TM4SF1, LRRC14B, LRRC53, PDE7B, ASPA, TNFSF18, GPR26, PECAM1, PPBP, SLC26A4, SCGN, RAET1G, P2RY6, WEE2, TMPRSS11A, SLFN11, LURAP1L, PDE6C, VTN, FAM167A, CHRND, UNC45B,
RFPL3, FAM221B, SPHK1, C2orf78, GSTT2, NMUR1, ZNF804A, EPHB3, IL23R, FAM81B, SOST, NPR3, PTGS1, CHD5, ADAT3, CA4, PTGER4, OR1L6, LRRC10B, LCN12, KCNE2, PSCA, CRIP1, TMEM82, GNG13,
RHOJ, RS1, COXFA4L3, MISP3, YPEL4, MCHR1, ROPN1B, ST6GALNAC1, OTOR, RSPH4A, ADRB1, WDR64, GC, GUCY1A1, CCN5, DIPK2B, CIMAP2, FAM240A, LRRC8C-DT, H4C12, SERTM2, CLEC20A, CFAP107, H2BW2, ELOA2,
VXN, CFC1, IMPG1, MAGIX, OR2AT4, MSX1, ULBP1, AMHR2, DSG1, NXPE1, PCDHB10, DMP1, KLHL33, PCDHA8, TMCO2, CYP3A4, CACNA1S, ZNF705A, HNF1B, LRRC72, TAS1R1, IL1R2, GLIPR1L2, CCR8, KCNT1,
ESR1, TFEC, ACTL8, DCST1, FCN3, ADORA1, AQP4, AQP6, QNG1, HSPA1L, GLOD5, CYP2A6, UGT2B17, SLC6A17, CD248, C11orf97, C11orf96, CIDEA, PMP2, NEK9, KRT3, NACA2, ZBP1, RAD51AP2, DGCR6,
UBQLNL, KLHL6, PSKH2, MAB21L1, DRD2, CTRB1, RBBP8NL, IGIP, ADCY4, LAMB3, GOLGA8R, LRRC24, SIDT1, CRTAM, ART1, BCL2L15, DLX6, WNT7A, MUC17, TEKT5, CDK20, C6orf15, FBXO40, EPG5, CFAP47,
LENEP, CHRNA6, APLNR, PRR15L, GPBAR1, MMP12, SLX1A, RASA4, TEX35, IFI16, PARP15, ABCA12, TECRL, LAMP3, TMEM86A, RHAG, CYP2C19, SHISA3, POPDC2, DMTN, NLRP6, PASD1, TBC1D28, OXER1, CD226,
FRMPD1, LAG3, ACSM4, PBLD, MPZL2, AZU1, ELF4, SRPK2, PRDM15, ZNF837, TMEM101, MLX, COPE, RCC1L, EXD1, BRD10, CORO1A, RBFOX1, KCNH8, PBX3, KCNE5, BRD7, OR52A1, RNF166, GIP,
C1RL, C6orf58, CADPS, MRPL44, TIMCC, HARBI1, ATP5MC1, CAMK2D, ATF7, CRACR2B, RPL36AL, CLYBL, GPHN, TANGO6, TIAL1, NUP214, HCLS1, TSLIG1, LGALS3, SEMA7A, GTSE1, ANKUB1, STK35, EXOC1, AKR1D1,
FGF9, CELA2B, LCAT, IL17C, SNAP91, IGSF9B, EEF1E1, ULK1, ITGA5, ZMYM2, TTL, LINGO1, LTC4S, IL6ST-DT, ST6GAL1, CAMSAP2, MAT2A, PTPN5, KDELR3, ACTR8, URB2, ARSD

Decreased expression (99):
- FCGR2A (Fc gamma receptor IIa)
- AJM1 (apical junction component 1 homolog)
- GCSAM (germinal center associated signaling and motility)
- CCL27 (C-C motif chemokine ligand 27)
- PTGDS (prostaglandin D2 synthase)
- ZXDB (zinc finger X-linked duplicated B)
- POU3F2 (POU class 3 homeobox 2)
- VASN (vasorin)
- C10orf90 (chromosome 10 open reading frame 90)
- A1CF (APOBEC1 complementation factor)
- ADAM29 (ADAM metallopeptidase domain 29)
- IFITM10 (interferon induced transmembrane protein 10)
- UPP2 (uridine phosphorylase 2)
- MAP2K1 (mitogen-activated protein kinase kinase 1)
- BEST2 (bestrophin 2)
- BARX1 (BARX homeobox 1)
- SHCBP1L (SHC binding and spindle associated 1 like)
- CERS3 (ceramide synthase 3)
- SLC6A1 (solute carrier family 6 member 1)
- MPIG6B (megakaryocyte and platelet inhibitory receptor G6b)
- PDZRN4 (PDZ domain containing ring finger 4)
- PNMA8C (PNMA family member 8C)
- LRTM3 (leucine rich repeat transmembrane protein 3)
- PGR (progesterone receptor)
- GDPD3 (glycerophosphodiester phosphodiesterase domain containing 3)
- KCNF1 (potassium voltage-gated channel modifier subfamily F member 1)
- GCOM1 (GCOM1, MYZAP-POLR2M combined locus)
- TENT5D (terminal nucleotidyltransferase 5D)
- SLA (Src like adaptor)
- JPH1 (junctophilin 1)
- CCND2 (cyclin D2)
- QRICH2 (glutamine rich 2)
- RAD51B (RAD51 paralog B)
- LCK (LCK proto-oncogene, Src family tyrosine kinase)
- CDC34 (cell division cycle 34, ubiquitin conjugating enzyme)
- CACNA2D3 (calcium voltage-gated channel auxiliary subunit alpha2delta 3)
- NALF2 (NALCN channel auxiliary factor 2)
- KCTD3 (potassium channel tetramerization domain containing 3)
- CD36 (CD36 molecule (CD36 blood group))
- CLASRP (CLK4 associating serine/arginine rich protein)
- PDK1 (pyruvate dehydrogenase kinase 1)
- CARMIL2 (capping protein regulator and myosin 1 linker 2)
- RAD54L2 (RAD54 like 2)
- ANGPT1 (angiopoietin 1)
- ZNF790 (zinc finger protein 790)
- PDE8A (phosphodiesterase 8A)
- FASTKD5 (FASTK mitochondrial RNA regulator 5)
- PCDHA12 (protocadherin alpha 12)
- SOX21 (SRY-box transcription factor 21)
- RIN1 (Ras and Rab interactor 1)
- TUBA8 (tubulin alpha 8)
- LRP4 (LDL receptor related protein 4)
- PLK3 (polo like kinase 3)
- ADAMTS9 (ADAM metallopeptidase with thrombospondin type 1 motif 9)
- ZNF230 (zinc finger protein 230)
- DNAAF3 (dynein axonemal assembly factor 3)
- ERI1 (exoribonuclease 1)
- SCAMP2 (secretory carrier membrane protein 2)
- PANK3 (pantothenate kinase 3)
- NAP1L3 (nucleosome assembly protein 1 like 3)
- PICALM (phosphatidylinositol binding clathrin assembly protein)
- RNF40 (ring finger protein 40)
- CMC2 (C-X9-C motif containing 2)
- TADA1 (transcriptional adaptor 1)
- KAT8 (lysine acetyltransferase 8)
- PIGBOS1 (PIGB opposite strand 1)
- CENPH (centromere protein H)
- DNAI1 (dynein axonemal intermediate chain 1)
- NTMT2 (N-terminal Xaa-Pro-Lys N-methyltransferase 2)
- KRTAP5-11 (keratin associated protein 5-11)
- NAT2 (N-acetyltransferase 2)
- KCNIP2 (potassium voltage-gated channel interacting protein 2)
- CYB561D2 (cytochrome b561 family member D2)
- ZIM3 (zinc finger imprinted 3)
- CEBPZ (CCAAT enhancer binding protein zeta)
- PUM2 (pumilio RNA binding family member 2)
- FAM114A2 (family with sequence similarity 114 member A2)
- BMS1 (BMS1 ribosome biogenesis factor)
- ZNF597 (zinc finger protein 597)
- VGLL4 (vestigial like family member 4)
- IFITM1 (interferon induced transmembrane protein 1)
- ZNF619 (zinc finger protein 619)
- TESK1 (testis associated actin remodelling kinase 1)
- PYCR2 (pyrroline-5-carboxylate reductase 2)
- IK (IK cytokine)
- OSCAR (osteoclast associated Ig-like receptor)
- PGRMC1 (progesterone receptor membrane component 1)
- BMAL1 (basic helix-loop-helix ARNT like 1)
- PNKD (PNKD metallo-beta-lactamase domain containing)
- RBFOX3 (RNA binding fox-1 homolog 3)
- CHPF2 (chondroitin polymerizing factor 2)
- MYH9 (myosin heavy chain 9)
- NOSTRIN (nitric oxide synthase trafficking)
- FBXO44 (F-box protein 44)
- E2F3 (E2F transcription factor 3)
- DHX30 (DExH-box helicase 30)
- ARL5A (ARF like GTPase 5A)
- SEMA6C (semaphorin 6C)
- H3C6 (H3 clustered histone 6)
